Organism: Mus musculus (genes given as human orthologs)
Source: Harmonizome dataset GEO Signatures of Differentially Expressed Genes for Gene Perturbations
Set type: gene perturbation
Association: gene-gene associations by differential expression of gene A following perturbation of gene B
Measurement: gene expression by microarray

Increased expression (228):
NPTX2, ROBO4, MBNL2, RASSF9, CYTH1, DCDC2, OLR1, SAP30L, ZNF583, SGK2, SHANK2, LYNX1, CDH1, KRT19, PPL, MLC1, A2M, PGAP6, SLC16A6, DNMT3L, PGAM5, ARSG, MYL2, CRYL1, SH2D3C,
E2F5, TRIM54, RNF103, NDUFB9, VIL1, NIPSNAP1, PCDH10, PCSK6, PDYN, NMUR1, SPOCK3, SIX1, SNAI2, LMCD1, GPR31, TMPRSS4, SLA2, SH3BP1, GP1BA, CISD3, LRRC42, DUSP8, TEF, RTTN, USH1C,
IPMK, TMEM45B, SLC39A4, FFAR4, IGFALS, DHRS3, LRP11, RAB25, SFXN3, RHEBL1, SLC16A11, ZNF585A, NSF, SCG3, ADSS1, PRR5, SPDEF, RPL19, GDI1, ZNF239, CDH20, NMUR2, SBSN, PCDHB2, BBC3,
SLC16A12, AMN, NAV1, NFIC, TNNC2, TGFB3, FEV, SLC22A17, WAC, SORD, CLDN1, TBX1, RUMY1, LHCGR, GSDMD, TECPR2, PLCG2, RNF122, LXN, ICAM4, FKBP10, FOXA1, PIK3CB, HSF4, RGS16,
NRROS, GUSB, BDH1, UBE2R2, GUCA2A, PARP3, ITPKA, SRGAP3, DHRS7C, FCMR, IL21, DELE1, ST8SIA5, CCL1, PHPT1, COA5, ADAD2, PYCR1, CYP4B1, CRHBP, EXT1, PITX2, LARGE1, CPEB1, SRSF10,
APC2, TST, RHOT1, COL25A1, ASB5, DNHD1, GLE1, CYP2F1, HTR2B, LPIN3, SRSF2, PDPK1, FAM111A, SHF, FITM1, CARS2, AGTR1, ADD3, MPRIP, TNFRSF12A, MANBA, STAC, CD8B, PGLYRP2, DSE,
RAD51D, ASB14, CYB561, HLA-DRA, SYAP1, TBC1D8B, RASAL3, NID2, BPIFB3, OPN1SW, PURG, RUNDC3B, MYOM1, HAL, CD7, IGSF5, PYGO1, RAB9B, MBD1, HAUS4, RPL35, PTPN21, DEXI, MAGEE1, CHRNB1,
SARS2, NSD2, ARL4A, SLC5A8, SLC26A6, MME, MOSPD3, EIPR1, SYDE1, PDE3A, TFEB, PCDH18, ANGPTL6, HELZ, LIN28B, BRIP1, DDX10, DICER1, SH3BGRL3, SLC12A7, ILKAP, SLC25A33, ATG4B, GABRG2, VTN,
CCDC68, TMPRSS15, CHST2, MED18, TMEM42, TM4SF20, LIPT2, CLDN10, MEI1, ZNF276, ACY1, PGF, FGF18, KRT8, NMB, NCBP2, INSL5, YBX3, ZNF25, FEN1, MELTF, MPV17, STK25, CA13, SSC5D,
EPHA10, SMURF1, GJA5

Decreased expression (241):
ODAD1, TAF7L, CCDC146, FCRLA, NKX2-5, HGSNAT, SPAG8, TEKTL1, CUZD1, DYRK1B, CD200R1, GARIN4, MYOD1, PITPNM1, SSTR1, LENG1, KRT17, NPVF, KCNC2, TM4SF5, CNOT10, TTL, TRPV1, FAM135A, TRIM46,
RRP12, ACTRT1, MRPL33, UBALD1, NAA80, INCENP, DRC2, DPEP3, DOCK4, KRTAP4-3, DDI2, OPN1LW, RORB, GPR37L1, ZNRD2, TMEM63B, MTMR2, GABRA5, ARL13A, EIF3J, SPDYA, CIB4, AKAP14, IFT172, APBB1,
ZP3, THNSL1, TENT5B, ZNF43, CKAP4, PRR9, PSMD10, DNAAF6, NEDD1, TKFC, CPA6, TBC1D30, DUSP15, PCDH9, TNFRSF14, CDC34, CDK18, CYSLTR2, TAF5, MUL1, LPL, ADIPOQ, RNF207, ZMAT3, TRAM2,
CARD6, PITPNA, PNLIP, PLK3, DHX33, DRC5, NCKAP5L, FOXJ1, GCA, BPIFB2, MED20, MRTFA, HSBP1L1, CAPN11, GMNN, MED26, FBXL17, TOP1, CELA1, GPR34, EMCN, GNAO1, PPFIA2, MDM4, NRK,
LRRIQ4, SPTSSB, ARG2, KCNK2, MTERF2, VAT1, STOML1, SHISAL2B, EPS15L1, GP5, DPP10, ATP8B4, CD3E, PADI3, GPR174, ARHGEF17, PLEK2, ZNF235, PFN4, TMEM88, RGS10, WNT2B, LRATD2, MOV10, AGR3,
SMTNL1, TMEM63C, LPO, PRADC1, CER1, CDH26, ABLIM3, GET3, PATJ, WASF3, ZNF717, KY, TSKS, AMDHD2, ACOT8, RTL6, PRPH, SRCAP, SEMA5B, DCST1, ARC, TMEM52B, SYN1, NR2F2, GPC6,
MAG, KIAA0232, MANF, SMPDL3A, VWA5A, SKIC2, COLQ, GSX1, FAM78A, NPR2, STPG1, SFMBT2, NYAP1, CD3D, CNTN6, BCDIN3D, ZFP82, MYO5C, PTPN22, TXNDC9, DVL3, ADAM7, LHFPL3, CCDC180, CUBN,
EFNA4, GALK1, PFKFB1, PNMA8B, CYB5R2, RYR2, HLA-A, COX4I2, LARP6, TMEM218, DHRS4, SLC25A36, PKD2L2, RIT2, PRC1, SATL1, FNTB, SPINK8, TACR3, PCSK4, ATXN7L2, ALOX5, PAK3, SOSTDC1, SPAG9,
KCNG4, UBE2B, SH3RF1, OCSTAMP, KLK4, PDE1B, NAPA, NCLN, RPGR, BCL2L10, GUCA1A, FBXO28, AFM, TTC21A, CNMD, VSIG10L, PHF14, FSCN1, CHGB, POFUT2, KLHL36, OCEL1, CD300LD, FRYL, KRTCAP2,
CIZ1, RHPN1, CRTAM, FAM47A, ARRDC3, CD3G, MZF1, PPARGC1A, SLC22A4, MFAP3L, CYGB, ME3, NMI, ZNF786, PRSS45P, RHPN2

Gene set: TAF7L_KO_GDS2857_556_mouse_ES cells
Study: GDS2857
Link: http://www.ncbi.nlm.nih.gov/geo/query/acc.cgi?acc=GDS2857
